CPC006 HCC515 24H-BRD-K28907958-11.1
Homo sapiens, Enrichr library LINCS L1000 Chem Pert

Set type: genes differentially expressed after treatment with a drug or compound
Resource: https://clue.io/

Up-regulated or higher (122):
RNF167 ST6GAL1 ANXA4 HNRNPA3 GLIPR1 DDIT4 JUN RFC2 MPIG6B EGF PPP1CC GZMA VAPB ANKRD17 IFNA2 HCG4B CYLD PWP1 HLF PRKAG2 BCLAF1 ITGBL1 G3BP1 EPHA3 DHPS
RAD50 CACNA1G TAF4 SORBS3 SLC16A2 OGFOD3 MVB12B LIMCH1 FRY LPCAT4 RAD51C ABCA5 AK2 ALDH3A2 GP5 XPO7 ANKRD10 C6orf62 CDK11A ARHGEF3 ELAC2 PDIA3 KRT10 PHGDH MPC2
IVNS1ABP HOMER2 CASP10 CREM GALNT11 BAP1 KXD1 BTBD3 HNF4G EIF1AX TBC1D31 SH3BP5 HPRT1 CALU GIN1 AMDHD2 CA14 CCDC59 C11orf71 DSN1 GALNT2 BIRC5 CAPN10 CD52 ABCA6
ANKRA2 ART1 SLC35A1 DCTD FGF5 SRPK1 PRCP P4HTM EHD3 LAP3 SNX6 CCL25 CENPF UTP14A ATPAF2 ATAD3A TLCD3A ERBIN FLAD1 PYGL HCFC2 PAIP1 BMP3 NRF1 GPR107
APOO ECH1 SYK PSMA2 AASS DYRK1B ELAVL1 HSPB1 KDM4A CALM3 DUSP5 CIAO3 AQP1 DNALI1 ADAM23 DMP1 MAP2K5 CHD8 NABP1 EDEM3 CSTF2T NOX4

Down-regulated or lower (120):
- ABCC8 (ATP binding cassette subfamily C member 8)
- ABHD2 (abhydrolase domain containing 2, acylglycerol lipase)
- ACTB (actin beta)
- ACTL7A (actin like 7A)
- ADAM28 (ADAM metallopeptidase domain 28)
- ADAR (adenosine deaminase RNA specific)
- ADCY9 (adenylate cyclase 9)
- ADRA1A (adrenoceptor alpha 1A)
- AHNAK (AHNAK nucleoprotein)
- AKTIP (AKT interacting protein)
- ALDH6A1 (aldehyde dehydrogenase 6 family member A1)
- ALDOB (aldolase, fructose-bisphosphate B)
- ANGEL2 (angel homolog 2)
- ANK2 (ankyrin 2)
- AOAH (acyloxyacyl hydrolase)
- APAF1 (apoptotic peptidase activating factor 1)
- APOA1 (apolipoprotein A1)
- APRT (adenine phosphoribosyltransferase)
- ARHGEF40 (Rho guanine nucleotide exchange factor 40)
- ASB1 (ankyrin repeat and SOCS box containing 1)
- ASF1A (anti-silencing function 1A histone chaperone)
- ATF7IP (activating transcription factor 7 interacting protein)
- ATP5MG (ATP synthase membrane subunit g)
- ATP5MJ (ATP synthase membrane subunit j)
- ATP5PD (ATP synthase peripheral stalk subunit d)
- B3GALT1 (beta-1,3-galactosyltransferase 1)
- BCKDHB (branched chain keto acid dehydrogenase E1 subunit beta)
- BLOC1S1 (biogenesis of lysosomal organelles complex 1 subunit 1)
- BMAL1 (basic helix-loop-helix ARNT like 1)
- BTF3 (basic transcription factor 3)
- C2orf68 (chromosome 2 open reading frame 68)
- CACNA1I (calcium voltage-gated channel subunit alpha1 I)
- CALCB (calcitonin related polypeptide beta)
- CBLB (Cbl proto-oncogene B)
- CCT8L2 (chaperonin containing TCP1 subunit 8 like 2)
- CDC25C (cell division cycle 25C)
- CDK10 (cyclin dependent kinase 10)
- CEP135 (centrosomal protein 135)
- CHD3 (chromodomain helicase DNA binding protein 3)
- CNTLN (centlein)
- COL4A3 (collagen type IV alpha 3 chain)
- COL4A6 (collagen type IV alpha 6 chain)
- COPB2 (coat protein complex I subunit beta 2)
- COPE (coat protein complex I subunit epsilon)
- COPS2 (COP9 signalosome subunit 2)
- COX7B (cytochrome c oxidase subunit 7B)
- CRISP3 (cysteine rich secretory protein 3)
- CRK (CRK proto-oncogene, adaptor protein)
- CRTC3 (CREB regulated transcription coactivator 3)
- CRY2 (cryptochrome circadian regulator 2)
- CRYBB1 (crystallin beta B1)
- CRYGC (crystallin gamma C)
- CSGALNACT2 (chondroitin sulfate N-acetylgalactosaminyltransferase 2)
- CYP2W1 (cytochrome P450 family 2 subfamily W member 1)
- DAXX (death domain associated protein)
- DBR1 (debranching RNA lariats 1)
- DEGS1 (delta 4-desaturase, sphingolipid 1)
- DICER1 (dicer 1, ribonuclease III)
- DKC1 (dyskerin pseudouridine synthase 1)
- DMC1 (DNA meiotic recombinase 1)
- DSP (desmoplakin)
- ECEL1 (endothelin converting enzyme like 1)
- EGFR (epidermal growth factor receptor)
- EHD1 (EH domain containing 1)
- ELK4 (ETS transcription factor ELK4)
- ELMO1 (engulfment and cell motility 1)
- EXT2 (exostosin glycosyltransferase 2)
- FKBP1A (FKBP prolyl isomerase 1A)
- FRMPD4 (FERM and PDZ domain containing 4)
- GABRP (gamma-aminobutyric acid type A receptor subunit pi)
- GABRR2 (gamma-aminobutyric acid type A receptor subunit rho2)
- GDI2 (GDP dissociation inhibitor 2)
- GFI1B (growth factor independent 1B transcriptional repressor)
- GMFB (glia maturation factor beta)
- GPATCH3 (G-patch domain containing 3)
- GRID2 (glutamate ionotropic receptor delta type subunit 2)
- GSDME (gasdermin E)
- GTF2A1 (general transcription factor IIA subunit 1)
- H2BC8 (H2B clustered histone 8)
- HEPH (hephaestin)
- HESX1 (HESX homeobox 1)
- HMGN5 (high mobility group nucleosome binding domain 5)
- IGHM (immunoglobulin heavy constant mu)
- IL16 (interleukin 16)
- IL27RA (interleukin 27 receptor subunit alpha)
- IQSEC3 (IQ motif and Sec7 domain ArfGEF 3)
- ITSN1 (intersectin 1)
- KANSL1L (KAT8 regulatory NSL complex subunit 1 like)
- KPLCE (KPRP N-terminal and LCE C-terminal like protein)
- LINC01565 (long independently transcribed non-coding RNA 1565)
- LSR (lipolysis stimulated lipoprotein receptor)
- MAPKAPK5-AS1 (MAPKAPK5 antisense RNA 1)
- MMP1 (matrix metallopeptidase 1)
- MTCL1 (microtubule crosslinking factor 1)
- NAV2 (neuron navigator 2)
- NGRN (neugrin, neurite outgrowth associated)
- NPEPL1 (aminopeptidase like 1)
- NPL (N-acetylneuraminate pyruvate lyase)
- NRIP3 (nuclear receptor interacting protein 3)
- OSER1 (oxidative stress responsive serine rich 1)
- OXCT1 (3-oxoacid CoA-transferase 1)
- PPIA (peptidylprolyl isomerase A)
- PRUNE1 (prune exopolyphosphatase 1)
- PTK2 (protein tyrosine kinase 2)
- REEP4 (receptor accessory protein 4)
- RETREG2 (reticulophagy regulator family member 2)
- RPA1 (replication protein A1)
- RPL39L (ribosomal protein L39 like)
- RREB1 (ras responsive element binding protein 1)
- SGF29 (SAGA complex associated factor 29)
- SLC29A1 (solute carrier family 29 member 1 (Augustine blood group))
- SPINK2 (serine peptidase inhibitor Kazal type 2)
- STAT5B (signal transducer and activator of transcription 5B)
- SYNRG (synergin gamma)
- TFDP1 (transcription factor Dp-1)
- TMEM258 (transmembrane protein 258)
- VCAN (versican)
- ZNF783 (zinc finger protein 783)
- ZSCAN12 (zinc finger and SCAN domain containing 12)
- ZYX (zyxin)
